Gene list: L-Eflornithine (monohydrochloride)_RKO
Species: Homo sapiens
Database: Harmonizome dataset Tahoe Therapeutics Tahoe 100M Perturbation Atlas
Description: L-Eflornithine (monohydrochloride) perturbation in RKO cell line (Tahoe Therapeutics)
Set type: drug perturbation
Association: gene-drug perturbation associations by differential expression of gene following drug perturbation
Measurement: gene expression by RNA-seq

Increased expression (100):
HSP90AB1, EEF1A1, ACTG1, ITGB1, RPL3, MCL1, EEF2, DSCAM, ASAP1, JMJD1C, SAMD4A, EXT1, HIVEP2, GBE1, UBC, SERPINE1, CAPRIN2, LDHA, POTEF, PPP1R15A, CALU, PBX3, TM9SF3, DLC1, FNIP1,
RB1CC1, HDAC9, IMMP2L, DGKI, ETS1, SET, APLP2, CORO1C, ZSWIM6, RASA2, SRRM2, TUT7, CREB5, SPTAN1, LAMB3, ENO1, OGA, EIF4B, PSME4, FAM91A1, UBR4, PGK1, FRMD4A, PTPN1, AGAP1,
GIGYF2, GLRX, TXNRD1, PTK2, STK4, CRIM1, GPATCH2L, PICALM, RTN4, VMP1, P4HA1, TMF1, N4BP2L2, SEC31A, ERC1, CSNK1A1, UAP1, EFL1, GDI2, IGF2BP2, RCC1, LOC112694756, GLG1, ANO6, SETX,
BTBD10, ARHGEF28, MAST4, DYNC1H1, NBAS, DNAJC5, CTTN, MYH9, SGMS2, ANKRD17, TEAD1, THOC2, MBD5, CANX, MON2, CALD1, FEZ2, CRYBG3, HERC4, WDR26, MAPK8, RPL4, ITPR2, EEF1G, ZNF146

Decreased expression (100):
- MT2A (metallothionein 2A)
- RPS6 (ribosomal protein S6)
- PTMA (prothymosin alpha)
- RPL35A (ribosomal protein L35a)
- RPS8 (ribosomal protein S8)
- RPLP1 (ribosomal protein lateral stalk subunit P1)
- GAPDH (glyceraldehyde-3-phosphate dehydrogenase)
- HSP90AA1 (heat shock protein 90 alpha family class A member 1)
- RPS21 (ribosomal protein S21)
- TMSB10 (thymosin beta 10)
- RPL8 (ribosomal protein L8)
- RPLP2 (ribosomal protein lateral stalk subunit P2)
- RPLP0 (ribosomal protein lateral stalk subunit P0)
- GNAS (GNAS complex locus)
- RPS19 (ribosomal protein S19)
- HMGA1 (high mobility group AT-hook 1)
- KPNB1 (karyopherin subunit beta 1)
- RPL11 (ribosomal protein L11)
- RBPJ (recombination signal binding protein for immunoglobulin kappa J region)
- HSPD1 (heat shock protein family D (Hsp60) member 1)
- RPL30 (ribosomal protein L30)
- ERO1A (endoplasmic reticulum oxidoreductase 1 alpha)
- RPS24 (ribosomal protein S24)
- UBE2D3 (ubiquitin conjugating enzyme E2 D3)
- RPL23 (ribosomal protein L23)
- TPT1 (tumor protein, translationally-controlled 1)
- PA2G4 (proliferation-associated 2G4)
- TUBB4B (tubulin beta 4B class IVb)
- RPL38 (ribosomal protein L38)
- HMGB1 (high mobility group box 1)
- RPL36 (ribosomal protein L36)
- RPL32 (ribosomal protein L32)
- DIAPH3 (diaphanous related formin 3)
- RPS15 (ribosomal protein S15)
- RPL37A (ribosomal protein L37a)
- RPL12 (ribosomal protein L12)
- RPL19 (ribosomal protein L19)
- CENPF (centromere protein F)
- RPL5 (ribosomal protein L5)
- RRBP1 (ribosome binding protein 1)
- TRA2A (transformer 2 alpha homolog)
- RPS29 (ribosomal protein S29)
- RAB3IP (RAB3A interacting protein)
- RPS20 (ribosomal protein S20)
- RPL35 (ribosomal protein L35)
- ADAMTS6 (ADAM metallopeptidase with thrombospondin type 1 motif 6)
- PDIA3 (protein disulfide isomerase family A member 3)
- HMGB2 (high mobility group box 2)
- RPS13 (ribosomal protein S13)
- USP3 (ubiquitin specific peptidase 3)
- FTL (ferritin light chain)
- SRPK2 (SRSF protein kinase 2)
- SMURF2 (SMAD specific E3 ubiquitin protein ligase 2)
- KRR1 (KRR1 small subunit processome component)
- YWHAZ (tyrosine 3-monooxygenase/tryptophan 5-monooxygenase activation protein zeta)
- EEF1B2 (eukaryotic translation elongation factor 1 beta 2)
- RPS25 (ribosomal protein S25)
- SMC4 (structural maintenance of chromosomes 4)
- TFRC (transferrin receptor)
- ARF1 (ARF GTPase 1)
- GPHN (gephyrin)
- RPL34 (ribosomal protein L34)
- MKI67 (marker of proliferation Ki-67)
- GARS1 (glycyl-tRNA synthetase 1)
- EZH2 (enhancer of zeste 2 polycomb repressive complex 2 subunit)
- CMSS1 (cms1 ribosomal small subunit homolog)
- NAMPT (nicotinamide phosphoribosyltransferase)
- MT1X (metallothionein 1X)
- BHLHE40 (basic helix-loop-helix family member e40)
- MX2 (MX dynamin like GTPase 2)
- LDHB (lactate dehydrogenase B)
- TUBA1B (tubulin alpha 1b)
- AHNAK (AHNAK nucleoprotein)
- HNRNPD (heterogeneous nuclear ribonucleoprotein D)
- TPX2 (TPX2 microtubule nucleation factor)
- MTAP (methylthioadenosine phosphorylase)
- WAC (WW domain containing adaptor with coiled-coil)
- CUX1 (cut like homeobox 1)
- HIF1A (hypoxia inducible factor 1 subunit alpha)
- RPS23 (ribosomal protein S23)
- DEK (DEK proto-oncogene)
- PDS5B (PDS5 cohesin associated factor B)
- IFI16 (interferon gamma inducible protein 16)
- PARD3 (par-3 family cell polarity regulator)
- RPL7 (ribosomal protein L7)
- S100A2 (S100 calcium binding protein A2)
- NUCKS1 (nuclear casein kinase and cyclin dependent kinase substrate 1)
- TAF1D (TATA-box binding protein associated factor, RNA polymerase I subunit D)
- FUS (FUS DNA/RNA binding protein)
- DNAJA1 (DnaJ heat shock protein family (Hsp40) member A1)
- DHX9 (DExH-box helicase 9)
- MEMO1 (mediator of cell motility 1)
- NDRG1 (N-myc downstream regulated 1)
- RPS12 (ribosomal protein S12)
- NUP58 (nucleoporin 58)
- RAD21 (RAD21 cohesin complex component)
- IARS1 (isoleucyl-tRNA synthetase 1)
- SCD (stearoyl-CoA desaturase)
- RPS17 (ribosomal protein S17)
- FAM162A (family with sequence similarity 162 member A)
